Organism: Homo sapiens
Source: Harmonizome dataset LINCS L1000 CMAP Signatures of Differentially Expressed Genes for Small Molecules
Set type: small molecule perturbation
Association: gene-small molecule associations by differential expression of gene following small molecule perturbation
Measurement: gene expression by L1000 assay

Increased expression (54):
H2BC12, GNAS, HOXB2, XIST, FNBP1, PHLDA2, PLK2, TCTA, KYNU, H2BC21, CALB1, SCD5, TRIM2, AMOTL2, PPP1R13B, RND3, TUBB2A, CHST15, TGFA, CCN1, ARHGAP29, ZMYM2, AKAP8L, CDKN1A, 1060P11.3,
FOSL1, EPAS1, CYP1A1, DUSP1, ABCC3, NCAM1, H2AC6, CDK5RAP3, MAL, SLC7A11, ATP5MJ, H2AC25, CXCL8, NACC2, MMP10, H2BC5, CXCL1, LYPD1, AREG, CHGB, H2BC12L, H1-2, SORBS2, CLPX, DDIT4,
CCN2, H2BC4, TNFRSF12A, SEMA3C

Decreased expression (56):
EAPP, UBE2C, SLC24A3, PDLIM1, TMEM176A, IFIT1, TAGLN2, CADM1, FEN1, VDAC1, RBBP8, AKR1C3, MFAP2, ARHGDIA, PLEKHF2, RPS4Y1, FMO5, DPYSL2, TNFAIP6, HPGD, TOP2A, COPS7A, CHEK2, SERPINA3, DTL,
ZWINT, CDK1, PSPH, CTSK, TMEM176B, GGCT, HEBP1, GJA1, NR1H2, GLUL, LMO4, YKT6, ASPN, NIBAN1, FAP, GPC3, RFC5, RRM2, SERPINF1, B4GALT5, CCNF, SIAH2, YWHAB, SERPINA1, DPT,
PLPBP, DDX3Y, SPTSSA, TIMP3, GINS1, NREP

Gene list: BRD-K76401790_JNK-IN-5A_MCF7_24_h_0.04_um
